# influenza A_mouse_spleen, 2 days post-infection_GSE57454_microbe:319

Organism: Mus musculus
Source: Enrichr library Microbe Perturbations from GEO
Set type: genes differentially expressed after infection
Resource: http://www.ncbi.nlm.nih.gov/geo/

Up-regulated or higher (342):
1110004F10Rik, 1110059E24Rik, Zfas1, Resf1, A530040E14Rik, Actr2, Adipor1, AI607873, Aif1, Alox5ap, Anxa1, Apobec1, Asprv1, Atp5mk, Atp6v1f, AW112010, BC094916, BC147527, Bcap29, Birc3, Bola2, Bst2, Sp140l2, C1qa, C1qb,
C1qc, C3ar1, C5ar1, Cadm1, Casp4, Ccl6, Ccnyl1, Ccrl2, Cd164, Cd300lf, Cd33, Cd63, Cd69, Cd79a, Cd86, Cdk5rap1, Cdr2, Chil3, Chmp4b, Clec4d, Clec4e, Clic4, Cpne3, Cpt1a, Csf3r,
Csprs, Ctla2a, Ctss, Cxcl2, Cxcr2, Cxcr4, Cybb, Cytip, Daxx, Dazap2, Ddit4, Ddx21, Ddx60, Dhx40, Dtx3l, Dusp1, Ear10, Ear12, Ear6, Eef1b2, Egln2, Eif1, Eif2ak2, Eif4a1, Erh,
Etf1, Ets2, Fam107b, Fam53c, Fcer1g, Fcgr3, Fcgr4, Fcna, Fkbp5, Fos, Fpr2, Ftl1, Fus, Fxyd5, Gadd45a, Gbp11, Gbp4, Gbp7, Gbp9, Gda, Gdap10, Glrx3, Gm10684, Atp6-ps, Gm12250,
Gm13363, Ubb-ps, Gm4832, Cstdc4, Gm5643, Hnrnpa1l2-ps2, Gm6548, Gm7609, Gvin-ps3, Gvin-ps5, Gvin4, Gnl3, Lilrb4b, Gpbp1, Gpr171, Gpr65, Grn, Gsr, Gvin1, H2-T23, H2-T24, H2-T22, Hcls1, Hdc, Herc6,
Hmox1, Hnrnpa1, Hp, Ifit3b, Id2, Ier3, Ifi203, Ifi27l2a, Ifi35, Ifi47, Ifih1, Ifit1, Ifit2, Ifit3, Ifitm1, Ifitm2, Ifitm3, Ifngr1, Igf1, Igk-V1, Igkv1-135, Il1b, Il1r2, IL1F9, Il7r,
Irf7, Irf9, Irgm1, Irgm2, Isg15, Isg20, Jaml, Jchain, Jun, Junb, Lamp2, Laptm5, Lcn2, Lgals3bp, Lgals9, Lilrb4a, Litaf, Lrg1, Lsm6, Ltf, Ly6c1, Ly6a, Ly86, Lyar, Maff,
Magoh, Map1lc3b, Marcks, Max, Mcemp1, Mier3, Mif, Mir692-1, Mir703, Mitd1, Mlxip, Mmp8, Ifi211, Mpeg1, Mpo, Mrc1, Mrpl30, Ms4a4c, Ms4a6b, Msrb1, Mx2, Myc, Myd88, Naa50, Nampt,
Ndufa1, Nfil3, Nfkbia, Ngp, Nhp2, Nme2, Nmi, Nop58, Ear1, Nsrp1, Nucb2, Nucks1, Oas1a, Oas2, Oas3, Oasl1, Oasl2, Ogfr, P2ry10, Pabpc1, Parp14, Pdcd4, Pde3b, Pde7b, Pf4,
Phf11a, Phf11c, Plac8, Plaur, Plk2, Pnpla2, Ppa1, Ppbp, Ppp1r15a, Ppp1r2-ps3, Prdx1, Prg2, Prxl2a, Psma2, Psma6, Psme2, Ptgs2, Ptp4a1, Ptpn22, Ifi213, Pygl, Ifi209, Rab10, Rab18, Rab27a,
Rab8b, Rbm3, Retnlg, Rgs1, Rhob, Rigi, Rnf125, Rnf213, Rpl22l1, Rpl34-ps1, Rpl39, Rpl6, Rpl8, Rplp1, Rrs1, Rs5-8s1, Rsad2, Rsl1d1, Rsu1, Rtp4, S100a11, S100a6, S100a8, S100a9, Samd9l,
Scd1, Sdcbp, Selenow, Sell, Sesn1, Setdb2, Sf3a2, Sik1, Sinhcaf, Sla, Slc25a4, Slc40a1, Slc7a5, Slfn1, Slfn10, Slfn2, Slfn4, Slpi, Smc6, Snap23, Snca, Snrpd1, Snrpe, Sp100, Sp140,
Srgn, Ssh2, Stat1, Stat4, Stk17b, Sumo1, Tapbp, Tcp1, Tgif1, Tgtp1, Thap12, Timm8a1, Tlr7, Tor3a, Trafd1, Trav12-2, Trem1, Trf, Trib1, Trim12c, Trim25, Trim30a, Trim30b, Trim30d, Tsc22d3,
Tubb2a, Txn1, Txndc17, Tyrobp, Usp18, Usp25, Vcam1, Wfdc17, Wfdc21, Xaf1, Xrn2, Zbp1, Zcchc2, Zfp1, Zfp281, Zfp36l2, Zfp52

Down-regulated or lower (258):
Iglc3 4632427E13Rik Ltap1 6330407A03Rik 9530009G21Rik A130014H13Rik A630001G21Rik Acyp1 Add1 Add3 Ahsp Angptl1 Ankrd44 Anp32b Araf Arhgap4 Arhgef3 Arpc5l Art2b Ash1l Atf7ip Atp5f1b Atp6v0a1 Atrx B3gnt5
Samtor Bcl11a Bcl6 Birc6 Brwd1 Canx Cbl Ccm2 Cd180 Cd19 Cd2 Cd22 Cd27 Cd55 Cd79b Cert1 Chd2 Chd3 Chst3 Clec2i Clk1 Clk4 Cmah Cnot1 Cox7a2l
Cpsf6 Creb1 Csnk1g3 Ctse Ctsh Cul3 Cx3cr1 Cyb561a3 D130062J21Rik Dctn5 Ddx17 Ddx5 Ddx6 Dgka Dhx16 Dmxl1 Dock10 Dock8 Dynll1 Eef1a1 Eml4 Emp3 Ep300 Erdr1x Ergic2
Esyt2 Evl Fam3c Fcer2a Fchsd2 Fkbp2 Fndc9 Foxp1 Fubp1 Gatad2b Gdi1 Gimap3 Gimap6 Gm10825 H3f5 Gm15455 Gmfb Gnb1 Gpcpd1 Gpr18 Grap2 H1f2 H2-Ob H3f3a H60b
Hdac9 Hemgn Hhex H2ac22 Hmgb3 Hnrnpa2b1 Hnrnph1 Hnrnph3 Hnrnpu Hp1bp3 Hsp90b1 Hsph1 Hypk Igkv6-23 Ikzf1 Ikzf3 Il17ra Insyn2b Irag2 Itsn2 Kcnj13 Kdm5a Klf2 Kmt2a Kmt2c
Kmt2d Krtap5-3 Lat2 Lbh Lef1 Lgals1 LOC433053 Lrch3 Luc7l2 Luc7l3 Lyrm4 Macf1 Malat1 Man1a2 Map3k1 Map4k1 Mbnl1 Mcoln1 Med13 Mir207 Mir328 Ms4a1 Msn Mycbp2 Myl6
Nap1l1 Ncoa3 Nedd4 Nktr Ca1 Ca2 Nsd1 Nsmce1 Nup160 Oaz1-ps Oga Ogt Papola Parp8 Phxr4 Pik3c2b Pisd-ps3 Pnet-ps Pnisr Pnn Polg2 Polr2k Prdx2 Prkcd Prpf4b
Prpf38b Psmc5 Psmd10 Ptpn6 Pum2 Rab24 Ralgps2 Rasgrp1 Rb1 Rbm39 Rbm5 Ripor2 Rn4.5s Rnase6 Snord3b4 Rpl30 Rpl34 Rplp2 Rsrp1 Rtn4ip1 S100a10 S1pr1 Scarna17 Sec61g Septin11
Serf2 Serpinb1a Sf1 Sfpq Sft2d1 Sh3kbp1 Sike1 Slamf1 Slamf6 Slc15a4 Slc4a7 Smg1 Snapc3 Snora30 Snora31 Snora75 Snord104 Snrnp70 Snx2 Spop Srcap Srsf1 Srsf2 Srsf5 Srsf7
Stag1 Stap1 Stk38 Strbp Sub1 Supt20 Swap70 Tasor Tbrg3 Tcf20 Tec Tfrc Tgfbr1 Tial1 Tlr1 Tmsb4x Ube2d2a Ugcg Vps13b Wnk1 Xist Xkrx Ywhah Zc3h11a Zc3h7a
Zcchc9 Zfc3h1 Zfp207 Zfp407 Zfp831 Zfp873 Zfr Zmym5

Study: GSE57454
